Set: Periodontal Tisuues Susceptible Cross GSE145474 3
Species: Mus musculus
Database: Enrichr library RNAseq Automatic GEO Signatures Mouse
Study: GSE145474
Set type: genes differentially expressed between conditions of a GEO RNA-seq study

Up-regulated or higher (250):
Pdgfd, Crispld2, Bcl10, Cep192, Litaf, Avl9, Tmem26, Dennd10, H2af-ps2, Tbc1d8b, Tmtc3, Fbxo30, Cd1d1, Donson, Zfp451, Sprr2f, Zbtb35, Adamts5, Nphp3, Zfp281, C7, Zfp62, Ubfd1, Gm13120, Areg,
Ctdspl2, Rb1, Alg14, Zfp445, Atp6v1a, Trpm7, Yes1, Crk, Tmem167, Zfp654, Mib1, Tmem263, Mboat1, Trip11, Zbtb11, Fndc3b, Septin2, Gnpda2, Ireb2, G2e3, Gem, Zfp983, Npas2, Atp6v0d2, Zfp655,
Sft2d1, Lrrc58, Necap1, Sestd1, Ndfip2, Dmxl1, Prpf39, Krit1, Rbm12b2, Rc3h1, Dpy19l3, Rpl34-ps1, RP24-560O24.2, Nfya, U90926, Il1a, N4bp2, Ptprz1, Crem, Adamts4, Rps18, Sec22b, Antxr2, Bet1, Dmtf1,
Cpne1, Sprr2g, Plat, Tnfaip6, Haus3, Nfkbiz, B4galt1, Tnfrsf23, Zfp1010, Plekhg4, Mup5, Sprr2e, Vstm4, Washc4, Tmem181a, Rev3l, Sec24d, Zfp280d, Zfp715, Nod2, Tnfrsf12a, Arfgef3, Adam9, H2bc18, Slc39a14,
Capza1, Edem3, Spon2, Elmod2, Exoc5, Tmf1, Gprc5a, Rdh11, Fign, Gxylt1, Vamp7, Kdelr3, Dusp5, Nsun3, Zc3h12c, Smarca1, Suco, Ranbp2, Gm16439, Gm12901, Ints6, Atp13a3, BC030336, Rnft1, Armcx3,
Actr2, Stx5a, Dynlt2b, Cmtm6, Slc45a3, Ccnl1, Gk, Tra2a, Pira1, Pyroxd2, Fnbp1l, Eeig2, Sprr2d, Mbnl2, Nufip2, Lrp6, H2-T22, Gna13, Gvin1, Tmem181b-ps, Apoh, Fosb, Cenpf, Sec16b, Rnasel,
Pcf11, Far1, Fcnb, Tlcd4, Cenpa, Agpat4, Mex3c, Lysmd3, Cyp4f16, Twsg1, Slc37a3, Mmp13, Slc41a2, Lox, Stfa2l1, Tmem87b, Il1r1, Csf2rb2, Trp53inp1, Cpeb4, Atp11c, Slc25a21, Tmem39a, Med13, Pros1,
Orc4, Hltf, Filip1l, Morf4l1, Zfp942, Igip, Pomt2, Mettl6, Tnpo1, Rif1, Fam241a, Acsl4, Pik3c2a, Skic3, Wsb1, Rps6ka3, Gid4, Sphk1, Tmed2b, Zfp638, Ppp4r2, Esco1, Pxdc1, Srsf10, Efr3a,
Chka, Smg1, Cdc50a, Gm17709, Clock, Rasa2, Ptn, Zfp9, Lamc3, Ccn3, Zfyve16, Ptpn9, Bmal1, Itga10, Pde3b, Pcsk5, Golt1b, Pvr, Pggt1b, Zfx, Slc35a1, Atp6ap2, Zzz3, Lpin2, Il1rn,
Atxn3, Nr4a2, Fam76b, S2bpcox16, Cdk17, Syt15, Zfp760, Gm13104, Pdcl, Srsf3, Fosl2, Ncoa4, Rock2, Pcna-ps2, Resf1, Sppl2a, Slc2a13, Fst, Hp1bp3, Amd1, Cog3, Taf13, Klhl9, Slc36a4, Dse

Down-regulated or lower (250):
Babam2, Rsph3a, Hsd3b2, Pkig, 2610028H24Rik, Lrrc74b, Gm5436, Mrps18b, Gm12966, Psg23, Gm43302, Fam81a, Gm13416, Gm9517, Lsp1, Cntfr, Dtx1, Bhlhe40, Gstp2, Cyp2e1, Wdr83os, Slc13a3, Cabp4, RP24-77E13.4, Tubgcp2,
Gpx2-ps1, Ndufb10, Kars1, 2310061I04Rik, Ephx1, Gm11221, Tmt1a, Adamts20, Ube2v1, Rgr, Akt1s1, Dnaaf11, Wdr17, Usf2, Gpi1, Gm5456, Spag16, Hspb7, Chd1l, Saxo4, Gm18733, Abcb1b, Smtnl1, Cyp1a1, Gstm1,
Ube2m, Cfap119, Hlf, Adamtsl4, Gm6480, Tom1, Otx2, Meig1, Gpr155, Cfap57, Vmo1, Rpl34, Gm7895, Pabpc4, Hadha, Tuba8, Ndufa12, Barx2, Fabp3, Or51ab3, H1f10, Igkv10-96, Gdf10, Nr2e1, Acsl1,
Dbp, 6820408C15Rik, Ccdc78, H2-T27, Prss33, Il3ra, Dynlt4, Dnai2, Uaca, Bhlhe41, Naa60, Dnah9, F7, Slc22a2, Por, Ncoa4-ps, Dffa, Rps3a2, Palm, Rsph14, Gm2011, Bpifb3, Slc22a20, Aimp2, Ipo5,
Fads6, Ak8, Phb1, Cry2, Sorbs3, Spag8, Fmo5, Got2, Faf1, Ubl7, Hsd17b6, Tsku, Fmo3, Tekt4, Mamstr, H2-Q2, Smg9, Dnai3, Cfap276, Acadl, Abca4, Apoc1, Mrps27, Atoh8, Ndrg1,
Dyrk1b, Gm13772, FUT10, Cimip5, Acbd6, Mnt, Pnpla2, Gm6089, Pdxk, Pla2g12a, Trappc12, Akap14, Lpcat4, Mrpl38, Gstm2, Gm15163, Hspb6, Rbfa, Foxj1, Ighv5-9-1, Cimip2c, Slc6a6, Sf3a2, Tmem63b, Drc7,
Ciart, Mpc1-ps, Cfap97d2, Pgghg, Mapk8ip1, Rogdi, Phf19, 2810047C21Rik1, Epop, Rufy1, Dnali1, Bpifb4, Mrps5, H2-DMa, 2310034G01Rik, Gm14735, Cbr2, Tspan4, Lrrc43, Gpx6, Ppp1r36, S100a1, Zfp524, Oxa1l, Hcfc1r1,
Myom3, Rsph4a, AK157302, Anks4b, Cpt2, Cfap251, Lrrc46, Ubap2, Smpdl3b, Pcp4l1, Exoc7, Cdc37, Tecr, Sgta, Fem1al, Zmynd12, Apex1, Per3, Calcoco1, Ugt2a2, Nabp2, Drc1, Lingo1, Bbs2, Cyp1a2,
Plin5, Ccdc181, Gpt, Cabp7, Nfic, Wbp2, Myoz2, Chil6, Esrrb, Capza1-ps1, Tef, Gm6969, Ethe1, Efemp1, Gm14017, Angptl2, Dmac2, Fsaf1, Adsl, Cd151, Otub1, Lrrc61, Fndc5, Foxo6, Nfix,
Azin2, Hhipl1, H2-T13, Slc41a1, Rgma, Mapk11, Ush1g, Tpm3, Ldhb, Cdh26, Ighv5-4, H2-Q4, Cfap126, Timd2, Chil4, Cys1, Tbc1d4, Gm11222, Ca11, Ppp2r5d, Gm973, Adamtsl5, Pmf1, Mpp2, Scrn2
